Silenced gene: CDK5R1
Species: Homo sapiens
Database: CM4AI KOLF21J CRISPRi Gene Perturbation Atlas, Harmonizome

Up-regulated genes (189):
AASDHPPT, ABCB11, ACOT12, ACTG2, ACTR2, ADRA1B, ALOX15, ALOX15B, AMER3, ANGPTL6, ANKIB1, ANXA10, ANXA11, APOL6, AQP7B, ARRB1, ASCL2, ATOH7, ATRN, BSX, C14orf39, C19orf44, C1orf232, C4BPA, C6,
C9orf43, CCDC42, CCR8, CD300E, CD5L, CD68, CERKL, CHRDL2, CIMIP2B, CLNK, CMPK1, CMTM5, CNGB1, CSAG1, CSF2, CSTA, CTPS2, CXCL1, CYP2D6, CYREN, DDC, DENND2A, DLK2, DNAH12, DNASE2B,
ELAVL4, ENTPD3, EPS15, ESAM, FAM187B, FAM193B, FAM25G, FAM90A26, FBXO40, FCGR3A, FGD2, FGF21, FLI1, FOXD4L5, FOXN4, FPR3, FYB1, GABRR1, GALNT15, GBP2, GFI1B, GJA3, GJD2, GNG8, GPR17,
GPR26, GPR52, GPR85, GPRASP3, GRIK1, GYPB, H2BC1, HCRT, HIC1, HRG, IDH3B, IDH3G, IL37, IL9R, ILF3, KCNH3, KCNJ15, KCNK13, KCNK9, KCNT1, KHDC1L, LDHAL6A, LIPH, LMX1A, LRRC49,
LRTM2, LTB, LTK, MAGEB17, MEIOSIN, MOB3A, MORC1, MS4A7, MS4A8, MSRA, MT3, MYBPC3, MYLK2, MYO16, NCR3, NECTIN3, NOTCH2NLB, NOTUM, NR1I3, NRN1, NTNG1, OR10H5, OR11A1, OR52E8, PDE12,
PEX5, PFN4, PHF24, PI16, PLPP4, PNMA6F, PNPLA7, PPEF2, PRCC, PRG2, PRODH2, PSMA8, PTHLH, PTPRM, RAET1E, RCVRN, RHOF, RNASE6, ROPN1B, S100A12, SCGB3A1, SCGN, SCIN, SCN10A, SDSL,
SEC14L3, SELP, SERPINA11, SERPINB2, SF3B2, SH2D7, SIGLEC9, SKI, SLC35G6, SLC40A1, SLC6A12, SMARCA5, SPIDR, SRD5A3, SSRP1, SYNGR4, TAF4, TAS2R5, TBXA2R, TLE7, TMED6, TMEM132C, TMEM176A, TMEM275, TPTE,
TRAM1L1, TRIM7, TSGA10IP, TTC38, UCP1, VDAC3, VPS13A, VTN, WDR97, XAGE3, XCR1, YARS2, ZNF143, ZNF777
